# CPC013 HCC515 6H-mls-0435556.0001-10.0

Organism: Homo sapiens
Source: Enrichr library LINCS L1000 Chem Pert
Set type: genes differentially expressed after treatment with a drug or compound
Resource: https://clue.io/

Up-regulated or higher (47):
APBA1, ARFIP1, ARHGEF6, ARIH1, ATG12, ATXN10, BMP10, BPHL, C1orf35, CACNB2, CASP1, CAST, CCHCR1, CLDN15, CMPK1, COL4A1, COPZ1, CPN2, CPNE3, CTSE, CYP51A1, DDX31, DECR2, DLD, DLGAP2,
DOCK6, EDA2R, ELP4, EXT1, FRS2, HACL2, ICAM2, IL16, MSX1, NPEPL1, PATJ, PEBP1, PKLR, POLB, RAE1, RB1, REEP4, SLC14A2, SMC3, SOX11, WNT7A, WSB2

Down-regulated or lower (37):
ADCK2, ALDH4A1, AMZ2, AP3S2, ARHGAP35, ASMT, ATP6V0A2, ATP6V1D, BCKDK, BCL10, CAPN1, CD3E, CDX1, CNOT4, CNTNAP1, DLK2, DNAH6, DTNB, EFCAB11, EIF1AX, ELOVL6, EPAS1, FGA, FLT1, GINS1,
GLP2R, HSPA1A, IDH2, MIF, NMT1, NRG1, PTBP2, SLC25A14, SLC25A46, VCL, ZNF862, ZNF91
